Set: Thymol_NCI-H2122
Species: Homo sapiens
Database: Harmonizome dataset Tahoe Therapeutics Tahoe 100M Perturbation Atlas
Description: Thymol perturbation in NCI-H2122 cell line (Tahoe Therapeutics)
Set type: drug perturbation
Association: gene-drug perturbation associations by differential expression of gene following drug perturbation
Measurement: gene expression by RNA-seq

Increased expression (100):
- SLTM (SAFB like transcription modulator)
- LMO7 (LIM domain 7)
- HSP90AA1 (heat shock protein 90 alpha family class A member 1)
- BACE2 (beta-secretase 2)
- MMAB (metabolism of cobalamin associated B)
- EGFR (epidermal growth factor receptor)
- HSPH1 (heat shock protein family H (Hsp110) member 1)
- SAMD4A (sterile alpha motif domain containing 4A)
- FN1 (fibronectin 1)
- ELF3 (E74 like ETS transcription factor 3)
- ANXA1 (annexin A1)
- AKAP13 (A-kinase anchoring protein 13)
- GBE1 (1,4-alpha-glucan branching enzyme 1)
- DPYD (dihydropyrimidine dehydrogenase)
- SRGAP1 (SLIT-ROBO Rho GTPase activating protein 1)
- IL1RAPL1 (interleukin 1 receptor accessory protein like 1)
- CRIM1 (cysteine rich transmembrane BMP regulator 1)
- HSPA8 (heat shock protein family A (Hsp70) member 8)
- IMMP2L (inner mitochondrial membrane peptidase subunit 2)
- MYO1E (myosin IE)
- MACF1 (microtubule actin crosslinking factor 1)
- UBE2D3 (ubiquitin conjugating enzyme E2 D3)
- CEACAM5 (CEA cell adhesion molecule 5)
- ETS1 (ETS proto-oncogene 1, transcription factor)
- OSMR (oncostatin M receptor)
- GRB10 (growth factor receptor bound protein 10)
- HERC4 (HECT and RLD domain containing E3 ubiquitin protein ligase 4)
- TBC1D8 (TBC1 domain family member 8)
- ASPH (aspartate beta-hydroxylase)
- KMT2E (lysine methyltransferase 2E (inactive))
- PTPRM (protein tyrosine phosphatase receptor type M)
- UBA6 (ubiquitin like modifier activating enzyme 6)
- DCBLD2 (discoidin, CUB and LCCL domain containing 2)
- ITPRID2 (ITPR interacting domain containing 2)
- AHNAK (AHNAK nucleoprotein)
- CEACAM6 (CEA cell adhesion molecule 6)
- ADGRB3 (adhesion G protein-coupled receptor B3)
- ATP2C2 (ATPase secretory pathway Ca2+ transporting 2)
- HIVEP3 (HIVEP zinc finger 3)
- KANSL1 (KAT8 regulatory NSL complex subunit 1)
- PTGES3 (prostaglandin E synthase 3)
- LRBA (LPS responsive beige-like anchor protein)
- PDE4D (phosphodiesterase 4D)
- SEMA3C (semaphorin 3C)
- NPEPPS (aminopeptidase puromycin sensitive)
- SIPA1L1 (signal induced proliferation associated 1 like 1)
- MGAT5 (alpha-1,6-mannosylglycoprotein 6-beta-N-acetylglucosaminyltransferase)
- CSNK1A1 (casein kinase 1 alpha 1)
- IGF1R (insulin like growth factor 1 receptor)
- SMAD3 (SMAD family member 3)
- SGIP1 (SH3GL interacting endocytic adaptor 1)
- SOS1 (SOS Ras/Rac guanine nucleotide exchange factor 1)
- FLNB (filamin B)
- ATOSA (atos homolog A)
- SVIL (supervillin)
- NPTN (neuroplastin)
- S100P (S100 calcium binding protein P)
- CLTC (clathrin heavy chain)
- PKM (pyruvate kinase M1/2)
- MYOF (myoferlin)
- INPP4B (inositol polyphosphate-4-phosphatase type II B)
- KCNMA1 (potassium calcium-activated channel subfamily M alpha 1)
- UACA (uveal autoantigen with coiled-coil domains and ankyrin repeats)
- ITGA2 (integrin subunit alpha 2)
- N4BP2L2 (NEDD4 binding protein 2 like 2)
- RAB7A (RAB7A, member RAS oncogene family)
- RUNX1 (RUNX family transcription factor 1)
- SLC7A2 (solute carrier family 7 member 2)
- PHLDB2 (pleckstrin homology like domain family B member 2)
- SCD (stearoyl-CoA desaturase)
- TM4SF1 (transmembrane 4 L six family member 1)
- PAG1 (phosphoprotein membrane anchor with glycosphingolipid microdomains 1)
- BCL2L1 (BCL2 like 1)
- TMEM87A (transmembrane protein 87A)
- TANC2 (tetratricopeptide repeat, ankyrin repeat and coiled-coil containing 2)
- SLC25A37 (solute carrier family 25 member 37)
- PTPN12 (protein tyrosine phosphatase non-receptor type 12)
- PITPNC1 (phosphatidylinositol transfer protein cytoplasmic 1)
- TSC22D2 (TSC22 domain family member 2)
- TJP2 (tight junction protein 2)
- ERRFI1 (ERBB receptor feedback inhibitor 1)
- CDCP1 (CUB domain containing protein 1)
- HIVEP2 (HIVEP zinc finger 2)
- ETS2 (ETS proto-oncogene 2, transcription factor)
- GFPT1 (glutamine--fructose-6-phosphate transaminase 1)
- LRP12 (LDL receptor related protein 12)
- SGMS2 (sphingomyelin synthase 2)
- ACTN4 (actinin alpha 4)
- SRRM2 (serine/arginine repetitive matrix 2)
- MAP4K3 (mitogen-activated protein kinase kinase kinase kinase 3)
- MBNL1 (muscleblind like splicing regulator 1)
- JARID2 (jumonji and AT-rich interaction domain containing 2)
- ESYT2 (extended synaptotagmin 2)
- TTC3 (tetratricopeptide repeat domain 3)
- CTNNA1 (catenin alpha 1)
- JMJD1C (jumonji domain containing 1C)
- ARB2A (ARB2 cotranscriptional regulator A)
- DNAJB1 (DnaJ heat shock protein family (Hsp40) member B1)
- SPTBN1 (spectrin beta, non-erythrocytic 1)
- KRT17 (keratin 17)

Decreased expression (100):
- SPAG9 (sperm associated antigen 9)
- IFIH1 (interferon induced with helicase C domain 1)
- RIGI (RNA sensor RIG-I)
- ZC3HAV1 (zinc finger CCCH-type containing, antiviral 1)
- MDM2 (MDM2 proto-oncogene)
- EGR1 (early growth response 1)
- OASL (2'-5'-oligoadenylate synthetase like)
- LSAMP (limbic system associated membrane protein)
- XPR1 (xenotropic and polytropic retrovirus receptor 1)
- NDRG1 (N-myc downstream regulated 1)
- PRRC2C (proline rich coiled-coil 2C)
- NAMPT (nicotinamide phosphoribosyltransferase)
- AKAP12 (A-kinase anchoring protein 12)
- IGF2BP2 (insulin like growth factor 2 mRNA binding protein 2)
- NRG1 (neuregulin 1)
- PARD3 (par-3 family cell polarity regulator)
- WSB1 (WD repeat and SOCS box containing 1)
- ACSL3 (acyl-CoA synthetase long chain family member 3)
- IGF2 (insulin like growth factor 2)
- RSAD2 (radical S-adenosyl methionine domain containing 2)
- GOLGA4 (golgin A4)
- RNF145 (ring finger protein 145)
- RTN4 (reticulon 4)
- TXNRD1 (thioredoxin reductase 1)
- HSP90B1 (heat shock protein 90 beta family member 1)
- MAP4K4 (mitogen-activated protein kinase kinase kinase kinase 4)
- TJP1 (tight junction protein 1)
- TRIO (trio Rho guanine nucleotide exchange factor)
- GAPDH (glyceraldehyde-3-phosphate dehydrogenase)
- CANX (calnexin)
- SMYD3 (SET and MYND domain containing 3)
- SYNE2 (spectrin repeat containing nuclear envelope protein 2)
- GPC6 (glypican 6)
- PPFIBP1 (PPFIB scaffold protein 1)
- NF1 (neurofibromin 1)
- B2M (beta-2-microglobulin)
- EIF1 (eukaryotic translation initiation factor 1)
- PLOD2 (procollagen-lysine,2-oxoglutarate 5-dioxygenase 2)
- CHD1 (chromodomain helicase DNA binding protein 1)
- LAMB3 (laminin subunit beta 3)
- FTL (ferritin light chain)
- PABPC1 (poly(A) binding protein cytoplasmic 1)
- VIM (vimentin)
- UBR5 (ubiquitin protein ligase E3 component n-recognin 5)
- HSPA5 (heat shock protein family A (Hsp70) member 5)
- TMSB10 (thymosin beta 10)
- FMNL2 (formin like 2)
- STK17A (serine/threonine kinase 17a)
- RPL12 (ribosomal protein L12)
- LUC7L3 (LUC7 like 3 pre-mRNA splicing factor)
- ENO1 (enolase 1)
- LDHA (lactate dehydrogenase A)
- RABGEF1 (RAB guanine nucleotide exchange factor 1)
- PDE10A (phosphodiesterase 10A)
- B4GALT5 (beta-1,4-galactosyltransferase 5)
- KDM6A (lysine demethylase 6A)
- KYNU (kynureninase)
- PAPOLA (poly(A) polymerase alpha)
- PTMA (prothymosin alpha)
- SLC2A13 (solute carrier family 2 member 13)
- VMP1 (vacuole membrane protein 1)
- TANC1 (tetratricopeptide repeat, ankyrin repeat and coiled-coil containing 1)
- HNRNPC (heterogeneous nuclear ribonucleoprotein C)
- FAT1 (FAT atypical cadherin 1)
- KPNB1 (karyopherin subunit beta 1)
- BRWD1 (bromodomain and WD repeat domain containing 1)
- LPP (LIM domain containing preferred translocation partner in lipoma)
- ROCK2 (Rho associated coiled-coil containing protein kinase 2)
- AKAP9 (A-kinase anchoring protein 9)
- EZR (ezrin)
- SMURF1 (SMAD specific E3 ubiquitin protein ligase 1)
- KMT2C (lysine methyltransferase 2C)
- P4HA1 (prolyl 4-hydroxylase subunit alpha 1)
- TPT1 (tumor protein, translationally-controlled 1)
- DNAJC5 (DnaJ heat shock protein family (Hsp40) member C5)
- KTN1 (kinectin 1)
- AFF4 (ALF transcription elongation factor 4)
- MED13 (mediator complex subunit 13)
- HSP90AB1 (heat shock protein 90 alpha family class B member 1)
- MAST4 (microtubule associated serine/threonine kinase family member 4)
- DOCK4 (dedicator of cytokinesis 4)
- SQSTM1 (sequestosome 1)
- HLA-B (major histocompatibility complex, class I, B)
- GSK3B (glycogen synthase kinase 3 beta)
- MCL1 (MCL1 apoptosis regulator, BCL2 family member)
- COPA (coat protein complex I subunit alpha)
- GARS1 (glycyl-tRNA synthetase 1)
- TAX1BP1 (Tax1 binding protein 1)
- ARID4B (AT-rich interaction domain 4B)
- ZNF292 (zinc finger protein 292)
- HECTD1 (HECT domain E3 ubiquitin protein ligase 1)
- H3-3B (H3.3 histone B)
- IFIT2 (interferon induced protein with tetratricopeptide repeats 2)
- ASH1L (ASH1 like histone lysine methyltransferase)
- DSCAM (DS cell adhesion molecule)
- LIMCH1 (LIM and calponin homology domains 1)
- STC1 (stanniocalcin 1)
- PGK1 (phosphoglycerate kinase 1)
- JUN (Jun proto-oncogene, AP-1 transcription factor subunit)
- LAMC2 (laminin subunit gamma 2)
